LJP008 HT29 24H-GSK-461364-0.37
Homo sapiens, Enrichr library LINCS L1000 Chem Pert

Set type: genes differentially expressed after treatment with a drug or compound
Resource: https://clue.io/

Up-regulated or higher (36):
- DLK1 (delta like non-canonical Notch ligand 1)
- LEF1 (lymphoid enhancer binding factor 1)
- IGHM (immunoglobulin heavy constant mu)
- PDLIM5 (PDZ and LIM domain 5)
- ZNF91 (zinc finger protein 91)
- FOSL1 (FOS like 1, AP-1 transcription factor subunit)
- SC5D (sterol-C5-desaturase)
- PI3 (peptidase inhibitor 3)
- SCD5 (stearoyl-CoA desaturase 5)
- SQSTM1 (sequestosome 1)
- NR4A2 (nuclear receptor subfamily 4 group A member 2)
- RHOBTB3 (Rho related BTB domain containing 3)
- AKAP8L (A-kinase anchoring protein 8 like)
- MTA1 (metastasis associated 1)
- BIK (BCL2 interacting killer)
- S100A7 (S100 calcium binding protein A7)
- CNPY3 (canopy FGF signaling regulator 3)
- IGKC (immunoglobulin kappa constant)
- LGALS3BP (galectin 3 binding protein)
- AKT1 (AKT serine/threonine kinase 1)
- OBSL1 (obscurin like cytoskeletal adaptor 1)
- DLC1 (DLC1 Rho GTPase activating protein)
- AMIGO2 (adhesion molecule with Ig like domain 2)
- CCND1 (cyclin D1)
- BAG2 (BAG cochaperone 2)
- PDZK1IP1 (PDZK1 interacting protein 1)
- PHLDA1 (pleckstrin homology like domain family A member 1)
- ABCC4 (ATP binding cassette subfamily C member 4 (PEL blood group))
- IGL (immunoglobulin lambda locus)
- SLC7A5 (solute carrier family 7 member 5)
- SCD (stearoyl-CoA desaturase)
- LCN2 (lipocalin 2)
- EGR1 (early growth response 1)
- AQP3 (aquaporin 3 (Gill blood group))
- FCMR (Fc mu receptor)
- UGDH (UDP-glucose 6-dehydrogenase)

Down-regulated or lower (41):
- ACOT7 (acyl-CoA thioesterase 7)
- AGR2 (anterior gradient 2, protein disulphide isomerase family member)
- AKAP12 (A-kinase anchoring protein 12)
- ANG (angiogenin)
- ANK3 (ankyrin 3)
- CCNE2 (cyclin E2)
- CDK1 (cyclin dependent kinase 1)
- CDK14 (cyclin dependent kinase 14)
- CHIC2 (cysteine rich hydrophobic domain 2)
- COPS7A (COP9 signalosome subunit 7A)
- CXCL9 (C-X-C motif chemokine ligand 9)
- DPYD (dihydropyrimidine dehydrogenase)
- EEF1AKMT3 (EEF1A lysine methyltransferase 3)
- EMX2 (empty spiracles homeobox 2)
- ENO2 (enolase 2)
- EXOSC4 (exosome component 4)
- FABP1 (fatty acid binding protein 1)
- FKBP1B (FKBP prolyl isomerase 1B)
- FOXG1 (forkhead box G1)
- MAOA (monoamine oxidase A)
- MME (membrane metalloendopeptidase)
- MSH6 (mutS homolog 6)
- MXRA5 (matrix remodeling associated 5)
- NEBL (nebulette)
- PBX1 (PBX homeobox 1)
- PCP4 (Purkinje cell protein 4)
- PGK1 (phosphoglycerate kinase 1)
- PXMP2 (peroxisomal membrane protein 2)
- RNASE4 (ribonuclease A family member 4)
- SRGN (serglycin)
- STAG2 (STAG2 cohesin complex component)
- TFPI2 (tissue factor pathway inhibitor 2)
- TMEM176A (transmembrane protein 176A)
- TMEM176B (transmembrane protein 176B)
- TOP2A (DNA topoisomerase II alpha)
- TSPAN8 (tetraspanin 8)
- TXNIP (thioredoxin interacting protein)
- UBE2A (ubiquitin conjugating enzyme E2 A)
- UBE2C (ubiquitin conjugating enzyme E2 C)
- WEE1 (WEE1 G2 checkpoint kinase)
- ZWINT (ZW10 interacting kinetochore protein)
